Organism: Homo sapiens
Source: DSigDB
Evidence: expression signature from Connectivity Map microarrays

Down in HL60 cells (1):
CCL2

Up in HL60 cells (19):
ACSL1, ADORA3, APP, AREG, CD163, FKBP5, FLT3, FPR1, IL13RA1, IL1R2, KLF9, MAFB, NFKBIA, PER1, SAMSN1, SDC2, SMARCA2, TMT1A, TSC22D3

Down in MCF7 cells (14):
- ARHGDIA (Rho GDP dissociation inhibitor alpha)
- CALR (calreticulin)
- CFDP1 (chromatin remodeling protein CFDP1)
- GNL3L (G protein nucleolar 3 like)
- HNRNPUL1 (heterogeneous nuclear ribonucleoprotein U like 1)
- LOC613037
- NPIPB11 (nuclear pore complex interacting protein family member B11)
- NPIPB3 (nuclear pore complex interacting protein family member B3)
- NPIPB4 (nuclear pore complex interacting protein family member B4)
- NPIPB5 (nuclear pore complex interacting protein family member B5)
- PTPRO (protein tyrosine phosphatase receptor type O)
- SEPTIN9 (septin 9)
- ZFP36L1 (ZFP36 like 1 zinc finger CCCH-type)
- ZNF652 (zinc finger protein 652)

Up in MCF7 cells (14):
ANP32A, CDKN1B, DMXL1, IBTK, IFI6, MAN1A1, MAP3K4, MED1, NEK4, SDHC, TASOR2, TOR1B, UBE2E1, USP48

Down in PC3 cells (6):
COPA, DDX3X, F2RL1, IL1B, MBTPS2, TAF9B

Up in PC3 cells (10):
- EFNB2 (ephrin B2)
- PLAT (plasminogen activator, tissue type)
- PER1 (period circadian regulator 1)
- MT1X (metallothionein 1X)
- DUSP1 (dual specificity phosphatase 1)
- IL6R (interleukin 6 receptor)
- JADE2 (jade family PHD finger 2)
- NNMT (nicotinamide N-methyltransferase)
- NAV2 (neuron navigator 2)
- MT1HL1 (metallothionein 1H like 1)

Compound: prednisolone
